Set: ulcerative colitis DOID-8577 human GSE37283 sample 594
Species: Homo sapiens
Database: Enrichr library Disease Perturbations from GEO
Study: GSE37283
Set type: genes differentially expressed in disease samples or models against controls
Resource: http://www.ncbi.nlm.nih.gov/geo/

Up-regulated or higher (171):
NDN, PTGDR, LCN2, LOC101927972, GOLPH3L, KCNS3, NRARP, KRTAP7-1, FAM27E3, MT1HL1, AMPD1, GABARAP, ATPAF1, HMGCS2, PDZK1, HOXD10, GUCA2B, CD177, TRGC2, CAMK1D, TNFRSF17, LOC101929164, LINC00955, PCSK1N, ECH1,
NETO2, RPS10P5, RPS10P7, PRXL2B, EIF3L, NECTIN3-AS1, LOC644135, ACSF2, SATB2-AS1, FAM3D, C19orf33, PRR23D2, HOXA5, TPSB2, PHB2, ETV2, CRYGN, STARD10, RETNLB, RPS4Y1, MARCKSL1, RARRES2, ACVR1C, KIT, PFDN5,
LOC103091866, CLDN8, CNTF, CCDC183, ADAMDEC1, EYA2, TMEM63C, CFH, IL7R, FAM169BP, NDRG1, HRCT1, NDNF, ZDHHC7, CHGA, GPR15LG, LGALS2, ADH1C, MST1, SDC4, PKDCC, FMOD, SLC8A2, C12orf60, SLC2A10,
ADIRF, CHCHD10, TMC4, ZNF662, NDUFB9, DDX17, SLC26A2, CDIPT, CD160, PRAC1, TXNIP, CEBPA, GAS6, PNLIPRP2, HEATR9, TLE2, NUPR1, MUC3B, CLCA1, MT1E, LOC100996349, RGMB, OR6A2, CDC42EP5, PDZK1IP1,
DPP10-AS1, UGT2B17, FOXF2, PPP1R14D, AQP8, GUCA2A, GPR146, GATA6-AS1, RPL29, CEACAM7, IGFBP3, GGH, SPINK1, FSHB, CES3, HOXA6, TRABD2A, C16orf89, LOC100129603, NBL1, SLC6A19, CHP2, ABHD14B, MT1F, NXPE4,
MT2A, PABPC4, BEX3, PIGZ, HOXD13, H1-0, NDUFA3, CUTA, NICOL1, LOC101928978, IGSF21, LOC652147, ASCL2, CYP4F11, MS4A12, MT1G, SST, CKB, RPS9, TEX26, PRDX5, MT1M, HLA-DRB4, KRTAP2-4, MT1X,
SPINK2, C12orf57, DHRS11, PLD2, HSD11B2, TBC1D3H, CCL5, TARP, RPL36A, ZRANB2-AS1, OSR1, NPIPA1, PGLYRP1, NRG1-IT1, TMEM98, KLHDC2, VPS51, CNTN3, SMIM22, GXYLT2, SATB1

Down-regulated or lower (429):
ABCC13, ABCG2, ABHD2, ABT1, ACER3, ACLY, ACOT7, ACOT9, ACP5, ACSL1, ADAM10, ADAM9, ADGRL4, ADORA2B, AIFM1, AKR1B10, ALDOB, ALDOC, ANKRD22, ANXA3, APOD, AQP11, AREG, ARFGAP3, ARL16,
ARSJ, ASPHD2, ASRGL1, ATP10D, ATP6V0D2, ATP6V1A, B3GNT5, BAG3, BAMBI, BAX, BCKDHA, BCL2A1, BHLHE40, BIRC3, BORA, BZW1P2, C11orf86, C1orf162, C1orf198, C3orf52, C6orf62, CADPS2, CALU, CAPN8, CARD16,
CARD6, CASP1, CBR1, CCDC86, CCDC9B, CCL11, CCL18, CCL19, CCL2, CCL24, CCL4, CCN1, CCN2, CCNYL1, CD55, CDA, CDH3, CDKN2C, CDKN3, CDV3, CENPW, CGRRF1, CHAC2, CHN1, CHURC1,
CILP, CLC, CLIC2, CMPK2, CNN2, CPB1, CPEB4, CRYZ, CSRNP1, CSTA, CTHRC1, CTNNAL1, CTPS1, CTSE, CXCL1, CXCL10, CXCL16, CXCL3, CXCL8, CXCL9, CXorf38, CYBRD1, CYP2B6, CYP2C18, CYP2C9,
CYP2S1, CYP3A4, CYP51A1, CYTOR, DACT1, DAPK1-IT1, DCAF11, DDX55, DEFA5, DEFA6, DEPDC7, DGKA, DHCR7, DHRS9, DLAT, DLEU2, DMBT1, DNAJC10, DNAJC17, DPH3, DPP4, DQX1, DUOX2, DUSP3, DUSP5,
DUSP6, EGF, EGLN3, EGR1, EGR3, EIPR1, ELOVL6, ELOVL7, EMP1, ENTPD7, ERO1A, ERRFI1, F3, FAM241A, FBLN5, FCER1G, FCGR2B, FCGR3A, FGFBP1, FHL1, FHL2, FILIP1L, FLVCR1, FLVCR1-DT, FTSJ1,
FUT4, FUT8, FYTTD1, G3BP2, GALNT4, GALNT5, GAS2L3, GBP1, GDA, GEM, GGTA1P, GLRX, GNPNAT1, GPAT3, GPD2, GPNMB, GPR137B, GPR34, GPX8, GREM1, GSTA1, GTF2H2, GUCY1A1, GUSBP3, GYPC,
GZMK, HBA1, HBB, HLA-DRB3, HMGB3P1, HMGCR, HMGCS1, HSPBAP1, HYAL1, IDE, IDI1, IER3, IGFBP2, IGHA2, IGHD, IGHV4-31, IGLV3-19, IL1B, IL33, INPP1, INSIG1, ISG20, ITGA4, ITGA5, ITLN1,
JAK2, KCTD14, KDELR3, KIF1B, KIFBP, KPNA1, KRT12, LACTB, LACTB2, LDLR, LEAP2, LINC00261, LINC00597, LINC00668, LINC00960, LIPG, LOC100129406, LOC100131015, LOC100131043, LOC100131541, LOC100287896, LOC100288152, LOC100288704, LOC100289208, LOC100290146,
LOC100290293, LOC100292959, LOC100507281, LOC145474, LOC153684, LOC202025, LOC440434, LRRC66, LYVE1, LYZ, MACC1, MAD2L1, MAFF, MALT1, MAPRE1, MB21D2, MBNL1-AS1, MCEE, MCUB, ME1, MED6, MFN1, MFSD11, MIR22HG, MITD1,
MMP1, MMP12, MMP3, MOGAT3, MOSPD1, MRAP2, MS4A4A, MSH2, MSMO1, MST1R, MTFR1, MUC17, MXD1, MYEOV, MYO1E, MYOF, NABP1, NAIP, NAMPT, NAPG, NCF2, NEAT1, NECTIN2, NLRC5, NNMT,
NOSTRIN, NPTN-IT1, NPY6RP, NQO1, NR1H4, NR4A2, OASL, OAZ2, OLFM4, OR7E47P, OSTF1, PARP9, PCSK1, PCSK9, PDIA3, PEPD, PGM2, PGM3, PHLDA2, PIM1, PKP3, PLA2G4A, PLAU, PLAUR, PLN,
PNP, POLR2J2, PON3, PPIL1, PPP1R18, PRRG1, PSMA3-AS1, PTPRR, PXDN, RAB31, RAI14, RALGPS2, RASSF2, RBBP8, RBMXL1, RCAN1, REEP3, REG4, RETSAT, RFC5, RHBDL2, RHPN2, RILPL2, RNFT1, RPEL1,
RPL22L1, RPS16P5, RPS6KC1, RRM2, RSAD2, RSPO3, S100A9, S100P, SAR1B, SCG2, SDF2L1, SDR16C5, SEC23A, SEC24A, SEC24D, SELENOI, SELL, SERPINA3, SERPINB5, SERPINB6, SFT2D2, SGMS2, SGPP1, SHPRH, SI,
SIRAL2, SLA, SLC16A14, SLC16A9, SLC1A1, SLC20A1, SLC25A32, SLC30A10, SLC35C1, SLC38A5, SLC39A10, SLC39A7, SLC44A5, SLC51A, SLC5A1, SLC6A14, SLC71A3P, SLC7A9, SLC9A3-OT1, SLMO2-ATP5E, SMG1P3, SMIM24, SMIM5, SNAP23, SNORA21,
SNRNP25, SPA17, SPINK4, SQLE, SRPRB, SRSF6, STAM, STARD4, STEAP1, SULT1C2, SYNE4, TBCCD1, TCF19, TCIM, TFCP2, TFF1, TFF2, THAP1, THOC3, THOP1, TIGAR, TIMM23, TIMP1, TIMP3, TINAG,
TLCD3A, TM4SF1, TM4SF20, TMEM135, TMEM139, TNC, TPD52L1, TPK1, TPM4, TPRKB, TPX2, TRHDE, TRIM16, TRIM41, TUBB6, UBD, UBXN8, UCA1, UEVLD, UGT1A8, UPP1, VCAM1, VMP1, WDR77, XDH,
XPNPEP2, YAE1, ZNF575, ZUP1
